Organism: Homo sapiens
Source: Harmonizome dataset LINCS L1000 CMAP Signatures of Differentially Expressed Genes for Small Molecules
Set type: small molecule perturbation
Association: gene-small molecule associations by differential expression of gene following small molecule perturbation
Measurement: gene expression by L1000 assay

Increased expression (52):
- HSPA1A (heat shock protein family A (Hsp70) member 1A)
- GCLM (glutamate-cysteine ligase modifier subunit)
- HSPA8 (heat shock protein family A (Hsp70) member 8)
- DDIT4 (DNA damage inducible transcript 4)
- AKR1C2 (aldo-keto reductase family 1 member C2)
- LAPTM4B (lysosomal protein transmembrane 4 beta)
- SQSTM1 (sequestosome 1)
- PRNP (prion protein (Kanno blood group))
- CEBPA (CCAAT enhancer binding protein alpha)
- IER5 (immediate early response 5)
- BPHL (biphenyl hydrolase like)
- NQO1 (NAD(P)H quinone dehydrogenase 1)
- SFN (stratifin)
- SLC7A11 (solute carrier family 7 member 11)
- UPP1 (uridine phosphorylase 1)
- CP (ceruloplasmin)
- UGDH (UDP-glucose 6-dehydrogenase)
- AKR1C1 (aldo-keto reductase family 1 member C1)
- MT1F (metallothionein 1F)
- SLC30A1 (solute carrier family 30 member 1)
- HSPH1 (heat shock protein family H (Hsp110) member 1)
- CBR3 (carbonyl reductase 3)
- MYC (MYC proto-oncogene, bHLH transcription factor)
- 1060P11.3
- IL6R (interleukin 6 receptor)
- IGFBP2 (insulin like growth factor binding protein 2)
- DNAJB1 (DnaJ heat shock protein family (Hsp40) member B1)
- AKR1B10 (aldo-keto reductase family 1 member B10)
- ADM (adrenomedullin)
- CTSL (cathepsin L)
- LST1 (leukocyte specific transcript 1)
- ME1 (malic enzyme 1)
- SH3TC1 (SH3 domain and tetratricopeptide repeats 1)
- BAG3 (BAG cochaperone 3)
- VEGFA (vascular endothelial growth factor A)
- HMOX1 (heme oxygenase 1)
- TXN (thioredoxin)
- MT1X (metallothionein 1X)
- PTX3 (pentraxin 3)
- TXNRD1 (thioredoxin reductase 1)
- CHI3L1 (chitinase 3 like 1)
- SERPINH1 (serpin family H member 1)
- TRIM16 (tripartite motif containing 16)
- HSPA6 (heat shock protein family A (Hsp70) member 6)
- GCLC (glutamate-cysteine ligase catalytic subunit)
- FOSL1 (FOS like 1, AP-1 transcription factor subunit)
- JUN (Jun proto-oncogene, AP-1 transcription factor subunit)
- JMJD6 (jumonji domain containing 6, arginine demethylase and lysine hydroxylase)
- CDKN1A (cyclin dependent kinase inhibitor 1A)
- CXCL8 (C-X-C motif chemokine ligand 8)
- ENPP1 (ectonucleotide pyrophosphatase/phosphodiesterase 1)
- HSP90AB1 (heat shock protein 90 alpha family class B member 1)

Decreased expression (48):
ADAMTS1 ADD3 ADH1B ANOS1 ARL6IP5 ASCL1 B3GNT1 BEX1 CHN2 CHRDL1 DDB2 DEPTOR ERBB2 FAM13A FHL1 HEY1 HPGD KRT7 LAMB1 LMO3 MARCKS MET NDN NFIB NR2F1
NREP NRIP1 NUAK1 PDE1A PPARG PTGER4 PTGS2 PURA QPCT REG1A REG3A RGS13 RGS2 SALL2 SORL1 SOX4 SWAP70 TCF4 TFF1 TMT1A TNIK TSPAN13 VCAN

Set: BRD-A25337146_-666_HT29_6.0_h_10.0_um
